Gene set: GSE155973 Macroph-TSP1KO HFDiet Mm Liver
Species: Homo sapiens
Database: Enrichr library Diabetes Perturbations GEO 2022
Study: GSE155973
Set type: genes differentially expressed in disease samples or models against controls
Resource: https://appyters.maayanlab.cloud/#/Gene_Expression_T2D_Signatures

Up-regulated or higher (192):
DLGAP3, DOC2B, GPNMB, ASTN1, ASCL3, COL24A1, KRT79, PCDH20, IL17D, VSIG8, MS4A4A, MYOT, NPNT, GNAI1, MFAP3L, PDPN, HR, DUOXA1, LIMCH1, SCRN1, SLC39A5, CHRNA7, PNLDC1, ARHGAP20, PKHD1L1,
SPRR1B, CIDEC, NOS2, PNOC, GJB3, TCF23, SCNN1G, WFDC2, CXCL5, MMP13, NDRG4, SERPINA5, GABRB3, GPR34, ELOVL3, OMD, OSR1, FLRT2, FAM180A, AQP7, GSTM3, ADGRD1, RGS17, CFD, ASXL3,
WNT10A, CLSTN3, FABP3, TFF2, ELFN1, OBP2A, DPEP1, RFX4, MUC16, MAS1, BDKRB2, TMEM200A, VGLL3, MOGAT1, SPRR1A, TMIGD1, LMNTD1, RUFY4, TSPAN11, SCUBE1, LMOD3, DNM1, SEZ6L, PITX3, CIMAP2,
DLK1, CCL8, UCP3, RBM24, NXPH3, CYP7A1, CDH16, NAT8, CIDEA, RSPO1, SNTG1, CLEC3B, MAPT, CAPN6, PCDHGA7, CIB3, MSLN, LY6D, MYLK3, SACK1A, FNDC1, SH2D1A, EPHB2, CMA1, PCDHB6,
TREH, SVOPL, MAB21L3, VIT, UGT1A10, CACNG7, LRRN4, IFI44L, SERPINB7, BNC1, MSMP, WT1, PTGDS, CRYGN, NALCN, PCDHGB1, ANO2, FOLH1, STMN2, NTRK2, LRRC14B, HPCA, PCNX2, GUCA2B, FBXL13,
EFS, KCNV2, LGALS7, ALOX15, GCG, TUBB2B, EGFL6, GRIA4, HAMP, PHOSPHO1, CYP26B1, GATA5, A4GNT, TMEM119, SH3RF2, CSAD, DUOX1, VAT1L, SHISA3, AJAP1, TBX10, MGAT3, TINAG, SLC10A6, SLITRK4,
PDK4, NKAIN4, PLK3, UPK3B, TPSB2, UPK1B, SCN7A, ADGRV1, UBD, MAPK8IP2, CLDN15, IGFBP6, FZD2, GSTA1, OLIG1, FAIM2, NBL1, ANO5, DCLK1, SDCBP2, STRA6, PCDHB11, ETNPPL, PLIN4, KCND3,
NMB, GSTA2, WNT2B, SMAD9, SDK2, SMCP, LVRN, FXYD6, FBXO40, SLC1A1, GAL3ST2, CORIN, FMOD, SHC2, NETO1, THEMIS, ISL1
